# Encorafenib

Organism: Homo sapiens
Source: Harmonizome dataset DeepCoverMOA Drug Mechanisms of Action
Set type: drug perturbation
Association: gene-small molecule associations by differential expression of gene following small molecule perturbation
Measurement: protein expression by mass spectrometry

High expression (100):
- CELSR3 (cadherin EGF LAG seven-pass G-type receptor 3)
- NDFIP1 (Nedd4 family interacting protein 1)
- TMEM59 (transmembrane protein 59)
- LAPTM4A (lysosomal protein transmembrane 4 alpha)
- ITM2C (integral membrane protein 2C)
- IFIT1 (interferon induced protein with tetratricopeptide repeats 1)
- RNF130 (ring finger protein 130)
- ITM2B (integral membrane protein 2B)
- DNASE2 (deoxyribonuclease 2, lysosomal)
- PCK2 (phosphoenolpyruvate carboxykinase 2, mitochondrial)
- ARID5B (AT-rich interaction domain 5B)
- GINM1 (glycosylated integral membrane protein 1)
- ALDH3B1 (aldehyde dehydrogenase 3 family member B1)
- SEMA3C (semaphorin 3C)
- NDFIP2 (Nedd4 family interacting protein 2)
- PSAP (prosaposin)
- APOB (apolipoprotein B)
- NBR1 (NBR1 autophagy cargo receptor)
- IFITM3 (interferon induced transmembrane protein 3)
- NCOA4 (nuclear receptor coactivator 4)
- SLC1A4 (solute carrier family 1 member 4)
- TSPAN3 (tetraspanin 3)
- TRIM2 (tripartite motif containing 2)
- CTSH (cathepsin H)
- CDKN1B (cyclin dependent kinase inhibitor 1B)
- PMFBP1 (polyamine modulated factor 1 binding protein 1)
- PTPRS (protein tyrosine phosphatase receptor type S)
- PTPRD (protein tyrosine phosphatase receptor type D)
- IFRD1 (interferon related developmental regulator 1)
- MEGF8 (multiple EGF like domains 8)
- AOC1 (amine oxidase copper containing 1)
- IFNGR1 (interferon gamma receptor 1)
- LAMB2 (laminin subunit beta 2)
- PPL (periplakin)
- MAP1B (microtubule associated protein 1B)
- CPE (carboxypeptidase E)
- TSPAN15 (tetraspanin 15)
- APLP2 (amyloid beta precursor like protein 2)
- GRN (granulin precursor)
- CERK (ceramide kinase)
- PBXIP1 (PBX homeobox interacting protein 1)
- SQSTM1 (sequestosome 1)
- SLFN5 (schlafen family member 5)
- FTH1 (ferritin heavy chain 1)
- UNC5B (unc-5 netrin receptor B)
- DHRS2 (dehydrogenase/reductase 2)
- APP (amyloid beta precursor protein)
- TJP3 (tight junction protein 3)
- RNF13 (ring finger protein 13)
- IL13RA1 (interleukin 13 receptor subunit alpha 1)
- NIPSNAP3A (nipsnap homolog 3A)
- ABCC2 (ATP binding cassette subfamily C member 2)
- SYTL1 (synaptotagmin like 1)
- TPBG (trophoblast glycoprotein)
- TNFRSF1A (TNF receptor superfamily member 1A)
- CALCOCO2 (calcium binding and coiled-coil domain 2)
- MFGE8 (milk fat globule EGF and factor V/VIII domain containing)
- SERINC1 (serine incorporator 1)
- RNF149 (ring finger protein 149)
- CD63 (CD63 molecule)
- BMPR1A (bone morphogenetic protein receptor type 1A)
- BRD8 (bromodomain containing 8)
- PSPH (phosphoserine phosphatase)
- AJUBA (ajuba LIM protein)
- TAX1BP1 (Tax1 binding protein 1)
- PHGDH (phosphoglycerate dehydrogenase)
- TMEM248 (transmembrane protein 248)
- SPINT2 (serine peptidase inhibitor, Kunitz type 2)
- CTSA (cathepsin A)
- PTPRF (protein tyrosine phosphatase receptor type F)
- TMEM106B (transmembrane protein 106B)
- ZDHHC12 (zDHHC palmitoyltransferase 12)
- LGALS3BP (galectin 3 binding protein)
- PDCD4 (programmed cell death 4)
- PSMB10 (proteasome 20S subunit beta 10)
- CES2 (carboxylesterase 2)
- TGFBR1 (transforming growth factor beta receptor 1)
- ACVR1B (activin A receptor type 1B)
- LAMP1 (lysosome associated membrane protein 1)
- RNF167 (ring finger protein 167)
- SYBU (syntabulin)
- ABAT (4-aminobutyrate aminotransferase)
- LAMA5 (laminin subunit alpha 5)
- PTTG1IP (PTTG1 interacting protein)
- E2F7 (E2F transcription factor 7)
- SDC4 (syndecan 4)
- AARS1 (alanyl-tRNA synthetase 1)
- BCAM (basal cell adhesion molecule (Lutheran blood group))
- ADCY5 (adenylate cyclase 5)
- GJC1 (gap junction protein gamma 1)
- APOE (apolipoprotein E)
- NEB (nebulin)
- IL17RA (interleukin 17 receptor A)
- UGCG (UDP-glucose ceramide glucosyltransferase)
- LMBRD1 (LMBR1 domain containing 1)
- CLU (clusterin)
- DAPK2 (death associated protein kinase 2)
- GNS (glucosamine (N-acetyl)-6-sulfatase)
- LIPA (lipase A, lysosomal acid type)
- CRIM1 (cysteine rich transmembrane BMP regulator 1)

Low expression (100):
- MAFF (MAF bZIP transcription factor F)
- TNS4 (tensin 4)
- PTTG1 (PTTG1 regulator of sister chromatid separation, securin)
- ADAM19 (ADAM metallopeptidase domain 19)
- ZNF543 (zinc finger protein 543)
- DUSP4 (dual specificity phosphatase 4)
- DUSP6 (dual specificity phosphatase 6)
- FBXO5 (F-box protein 5)
- UBE2S (ubiquitin conjugating enzyme E2 S)
- TTLL4 (tubulin tyrosine ligase like 4)
- ETS2 (ETS proto-oncogene 2, transcription factor)
- FOSL1 (FOS like 1, AP-1 transcription factor subunit)
- CCNA2 (cyclin A2)
- RASSF3 (Ras association domain family member 3)
- UBE2C (ubiquitin conjugating enzyme E2 C)
- JUNB (JunB proto-oncogene, AP-1 transcription factor subunit)
- CLSPN (claspin)
- RRM2 (ribonucleotide reductase regulatory subunit M2)
- MLPH (melanophilin)
- ANLN (anillin, actin binding protein)
- MRFAP1 (Morf4 family associated protein 1)
- CKAP2 (cytoskeleton associated protein 2)
- CDCA5 (cell division cycle associated 5)
- CDC20 (cell division cycle 20)
- SPRY4 (sprouty RTK signaling antagonist 4)
- BUB1 (BUB1 mitotic checkpoint serine/threonine kinase)
- TPX2 (TPX2 microtubule nucleation factor)
- CDCA3 (cell division cycle associated 3)
- TACC3 (transforming acidic coiled-coil containing protein 3)
- PCLAF (PCNA clamp associated factor)
- PRELID1 (PRELI domain containing 1)
- SERPINE1 (serpin family E member 1)
- VCAN (versican)
- INCENP (inner centromere protein)
- KLHL21 (kelch like family member 21)
- CDC6 (cell division cycle 6)
- DEPDC1 (DEP domain containing 1)
- MCPH1 (microcephalin 1)
- ESCO2 (establishment of sister chromatid cohesion N-acetyltransferase 2)
- KIF20B (kinesin family member 20B)
- PHLDA2 (pleckstrin homology like domain family A member 2)
- WDR76 (WD repeat domain 76)
- GMNN (geminin DNA replication inhibitor)
- PIMREG (PICALM interacting mitotic regulator)
- CKAP2L (cytoskeleton associated protein 2L)
- PRR11 (proline rich 11)
- TNFRSF12A (TNF receptor superfamily member 12A)
- KPNA2 (karyopherin subunit alpha 2)
- DONSON (DNA replication fork stabilization factor DONSON)
- CCNB1 (cyclin B1)
- KIF18B (kinesin family member 18B)
- SLC6A8 (solute carrier family 6 member 8)
- AURKA (aurora kinase A)
- NEK2 (NIMA related kinase 2)
- ERRFI1 (ERBB receptor feedback inhibitor 1)
- AURKB (aurora kinase B)
- RAD54L (RAD54 like)
- KIF22 (kinesin family member 22)
- KIF2C (kinesin family member 2C)
- PRELID3B (PRELI domain containing 3B)
- KIF18A (kinesin family member 18A)
- ZRANB1 (zinc finger RANBP2-type containing 1)
- SASS6 (SAS-6 centriolar assembly protein)
- TTK (TTK protein kinase)
- CDC7 (cell division cycle 7)
- HAS3 (hyaluronan synthase 3)
- SHCBP1 (SHC binding and spindle associated 1)
- DTL (denticleless E3 ubiquitin protein ligase adapter)
- CENPF (centromere protein F)
- KIF11 (kinesin family member 11)
- TNFRSF6B (TNF receptor superfamily member 6b)
- NET1 (neuroepithelial cell transforming 1)
- BIRC5 (baculoviral IAP repeat containing 5)
- RAD51 (RAD51 recombinase)
- HMMR (hyaluronan mediated motility receptor)
- SUV39H1 (SUV39H1 histone lysine methyltransferase)
- BCAR3 (BCAR3 adaptor protein, NSP family member)
- PLK1 (polo like kinase 1)
- NUSAP1 (nucleolar and spindle associated protein 1)
- GAS2L3 (growth arrest specific 2 like 3)
- CDCA7 (cell division cycle associated 7)
- TYMS (thymidylate synthetase)
- SMTN (smoothelin)
- SATB2 (SATB homeobox 2)
- LRR1 (leucine rich repeat protein 1)
- UBE2T (ubiquitin conjugating enzyme E2 T)
- PLAUR (plasminogen activator, urokinase receptor)
- CDCA2 (cell division cycle associated 2)
- TOP2A (DNA topoisomerase II alpha)
- TRIB1 (tribbles pseudokinase 1)
- FANCM (FA complementation group M)
- CCNA1 (cyclin A1)
- EXO1 (exonuclease 1)
- HOXB4 (homeobox B4)
- TIAM2 (TIAM Rac1 associated GEF 2)
- GDF15 (growth differentiation factor 15)
- PPRC1 (PPARG related coactivator 1)
- EREG (epiregulin)
- BUB1B (BUB1 mitotic checkpoint serine/threonine kinase B)
- CDC123 (cell division cycle 123)

Link: https://pubchem.ncbi.nlm.nih.gov/compound/50922675
